Gene list: Top Endothelial Cell-Specific Genes In Humans And Mice PMID29892006
Species: Homo sapiens
Database: Enrichr library HDSigDB Human 2021
Study: PMID:29892006
Set type: gene signatures collected for Huntington's disease research
Resource: https://www.hdinhd.org/

Genes (1036):
CXCL1, IFI35, IGFBP1, STC1, TNFRSF10D, CLEC1A, GIPC3, TUBB, RHOD, SLC16A4, PTGDR2, PLA1A, PDE4C, IFI27L1, DLC1, SORBS2, MALL, B3GNT2, ZNF764, CEACAM1, SLC67A1, DEPP1, NLRC3, CRACR2B, PLS3,
LMO2, STARD6, HYAL1, CCM2L, SLC38A5, PDLIM1, OR2V1, UNC45B, ACVRL1, MNMIP1, RD3, SLC38A11, PROM1, IRGM, SLC16A1, OR2AT4, PGF, RASD1, MUC13, MADCAM1, SINHCAF, BCL6B, IFITM3, SOCS2, FLT4,
PRORP, FILIP1, TAMALIN, TFPI, BCL2L10, CD59, DBH, SERF2, RBPMS, GPRC5A, FAM187B, CCL21, CTSW, PDE5A, FAM124B, KLF4, NOTCH3, ABCC6, EFNA1, REM1, EBF1, ITPR1, MYADM, NLRC5, TMEM45B,
TNFSF10, TSC22D3, GJA4, TBC1D4, YES1, KCNE4, ST6GALNAC1, SLC52A3, RHOBTB1, CALCRL, KRTAP9-3, PSG1, PSG4, RSU1, RBMS2, NXN, PSG9, CASTOR1, ADAR, PLCB4, SEM1, DYNLT3, PLTP, TRAV23DV6, RPS7,
SLC7A5, ADAMTSL2, GGTLC1, FOXS1, ADCY4, SGPP2, CRYBB3, TMEM140, TAP1, S1PR3, TNFRSF10A, RIPOR1, SPARC, TRABD2B, MT-TV, IFI27, ECSCR, CDA, F2RL3, CR1, PTGIS, TBXA2R, SLC25A39, SECTM1, NOTUM,
STOM, RFLNB, TPM1, PAQR5, NBEAL1, WWTR1, FZD6, PRX, MAP4K2, TRGC2, DENND2C, IL17RE, SPTBN1, NKD1, TSPAN9, BATF2, ABHD14B, CNOT6L, CAV2, LRRC17, ID3, PCDH12, NSMCE1, CLIC5, ARHGEF15,
C1QTNF9, NIBAN2, TBX4, PLA2G2F, CEACAM6, SIX1, STK3, SLC6A20, SIN3A, TDRP, SYT15, MYZAP, HBB, RERGL, MYL9, CD151, HBD, RPS6KA2, PTPRM, OMD, MT-ATP8, CSRNP1, VCL, VSIG2, TRIM6,
LHFPL6, OSBPL9, ZNF362, CSRP2, PTP4A3, SNAI2, USHBP1, PAWR, IRF7, LY6G5C, TBX3, WWC2, FBLN2, RHOA, FHL5, AKAP12, UBE2S, GPCPD1, FOXC1, TBXT, SLC39A8, WNT5B, TNFRSF10C, CYTH3, CLCNKA,
SPATA25, P2RY14, PLPP6, EPHX3, NBDY, GGT2P, GGTLC2, PLEC, STRA6, GPIHBP1, NKD2, VANGL1, TANC1, SEMA4C, RBPMS2, MYOCD, ANXA1, RNF213, CBFA2T3, ETS1, LZTS1, APOLD1, SLC30A7, SLC39A10, AP3S1,
ST6GALNAC2, PSG6, BGN, PROCR, JCAD, ITGA6, TNS2, PEAR1, ACTN1, MYL12B, PSME2, LAMA4, TEK, ADAMTS12, NTAN1, DNAH3, SP1, HIGD1B, RPL38, MUSTN1, HEYL, FAM162B, SLC52A1, TMEM252, DYSF,
PYHIN1, DEGS2, SYT15B, NIBAN1, SNRK, APLNR, C1R, MAPK12, LRG1, TFPI2, RECK, CR1L, ABCC9, IRX3, CAPNS1, BNIP2, TSPAN18, EDAR, GRB10, TTN, ITGA1, PODXL, DRAM2, BMPR2, DOCK9,
CRIP2, MSX1, SLFN5, ECE1, S100A10, FGD5, GPER1, CFH, SLC22A2, CDC45, ANO6, ECM2, TGFBR3, SLC16A11, AQP11, HIC1, SERPINH1, TXN, VIRMA, ACTG2, SMOC2, AXIN2, SNORD35B, ARL4A, PGLYRP1,
NMI, CCN2, TCIM, GGT3P, TGM2, A3GALT2, SPAAR, ANPEP, MPZL1, PTPN12, RNF144B, SHROOM1, IL6, DOCK6, CLEC1B, SOS1, HYAL2, SRMS, CNOT12, PDCL3, MEGF6, MYOF, PRND, SHE, F2R,
BAMBI, COXFA4L2, CKMT2, SAYSD1, ITGA4, TNS1, HBA2, GATA2, STK38, KANK3, UPB1, ESAM, RAB11FIP1, MTUS1, CHMP3, AFAP1L1, VEGFC, NID1, IMPDH1, HMCN1, SLC43A3, KCNJ8, ADH1A, RAI14, RP1L1,
KANK2, RALB, FRY, ANGPT2, ITM2A, MRPL1, FOXQ1, PHACTR2, CYYR1, GALNT15, CLDN6, SMCO2, KDR, TBC1D2, GSTT2B, SULT1B1, CLDN5, TIMP1, GIMAP6, OSMR, ISG15, MT-TQ, PPIC, RASL12, LALBA,
SLC6A6, WEE2, TGFB1I1, CEMIP2, TNXA, SRGN, PARVB, GSTT2, CCDC141, ZNF354A, COL7A1, SAMD9L, ING1, JAG2, NOD1, ALAS1, FLNB, GRK5, SOX7, ADORA2A, GABRE, FBLN5, BTNL9, MIR150, IRF9,
GADD45A, FMO2, SEMA3C, RNF125, HSPB2, HILPDA, IL1R1, UBE2L6, PARP14, NOS3, SYDE1, ARHGAP18, TEAD4, CRIM1, TFRC, RPL34, FXYD5, GIMAP5, BANF1, DENND3, VAT1, NPR1, CMTM8, MYO1C, PSME1,
SUZ12, TMEM154, SLC31A1, ENG, ERG, TECRL, IFNAR1, KRTAP9-2, CD93, COBLL1, ASB4, ZHX1, RBMS1, LAMB2, ARHGAP42, DLL4, IGSF5, CES2, OLFML2A, PTPN14, UBALD2, NHSL2, TM4SF1, CIMAP1B, NECTIN2,
FRZB, FOXL2, PML, SEPTIN10, MXRA7, IRF6, IL2RG, SPON2, LEPR, PTPRK, MYLK, STARD8, MYO1B, FOXL1, NOSTRIN, EOGT, EXOC3L1, TEAD2, TOPORS, ST8SIA6, IFI44L, TPM4, PLEKHG2, CRIPTO3, HRCT1,
SCARB1, TCF7, RRAS, EGFL8, COL14A1, RNF185, DIPK2B, TMTC1, TAGLN2, CD2AP, PGM5, FLVCR2, HHAT, POMP, USP41P, FN1, ATP10A, WFDC1, CYSLTR2, ANXA3, DES, LY6E, SHROOM4, RP1, ACE2,
HDAC7, CREM, NES, PPBP, SPESP1, C2CD2, VGLL3, NAMPT, FOXP1, PIR, CAV1, ANKRD37, LEF1, MT-TG, SCN4A, GCOM1, SLC12A7, SEMA3G, KIAA0040, NEURL2, YBX3, MYL6, MRTFB, MPRIP, SOX18,
EDNRA, CTBS, TCF23, CXCL11, CYP8B1, IZUMO1, IFITM1, JAG1, RTP4, PROP1, LMNTD1, CPNE8, VWF, ANXA2, GALNT18, MGP, SLCO2A1, VIL1, GOLIM4, ADH1C, TNXB, TCEA3, THSD4, ART3, FLI1,
MOCOS, SH2D3C, CALU, PKHD1, SMAD6, ANTXR2, TPK1, TRPC3, EPOR, CDKN1A, FLNA, ABCG2, TPM2, MFSD6L, CXCL3, RNF103-CHMP3, LAMA5, STARD13, MX1, OCLN, LY75-CD302, ZAP70, OGN, IGF1R, MMP25,
SCARF1, PDGFD, SPATA6, TRIP10, KIF26A, TCAF2, ATP10D, PTPRB, PCK1, RAD54B, HEG1, CLIC6, ACE, IFIH1, TIMP3, TAGLN, C1QTNF9B, SGMS1, PSG8, TINAGL1, PARP9, HSPA12B, SPOCK2, ST8SIA4, MMRN2,
MT-TE, BMX, IFIT1B, TMOD3, ARHGAP29, TMEM204, PLEKHG5, DACH1, NOX4, COLEC12, CD40, NRP1, FAM43A, CLEC2D, PTEN, GNAI2, PDGFRB, PALM2AKAP2, SLC52A2, GJA5, DDX47, HSPG2, LNX2, FENDRR, MSRB3,
SPTAN1, ZNF597, RPH3AL, TBX15, RARRES2, TNFRSF10B, MAOA, INSR, FOSL2, PABIR3, SLC6A12, ACER2, BIRC8, DNASE1L1, RHOC, NET1, KRTAP9-6, CFI, MT-TR, AVPR1A, FAIM, METTL27, GIMAP4, PLP2, PROSER2,
CSF3, SAV1, MATN3, POLR2M, CPA1, FNDC3B, DHH, MMRN1, GRP, GCH1, AGTRAP, ANXA7, GIMAP1, HIPK3, E2F7, CXCL12, NOTCH4, ZNF366, RHOJ, CES1, SOX13, GLYATL3, KCTD9, HBE1, LCN2,
BNIPL, IL2RA, LY75, SCGB3A1, MT-TD, PRELID2, ZBTB38, ARAP3, UACA, AJUBA, CTNNA1, GPC3, TBX2, SLC35F2, FCHO2, CDK2, CDC42EP3, KCP, RAMP2, ISM1, SP100, RAB42, KCNE3, PCDH1, IL27RA,
ABCB1, SLC25A24, EIF2AK2, ADM, ITGB1, KCNJ15, HAPLN3, POLK, FZD4, SMCO4, PTPRG, MT-TF, PSG7, SELP, AMDHD1, BSG, SNAI1, GGT5, PHLDB2, ATP2A3, MLKL, ANO1, IL17RD, CLCA2, CCN1,
ATOX1, RSAD2, TCAF2C, IPO11, TMEM123, PRSS23, MECOM, STAP2, CNGB1, EMP1, CAVIN1, NOC3L, SERTAD1, RELL1, CD248, DNAAF10, CCDC68, ITPR3, MICA, RGS5, ABCA4, SOX17, SLC7A1, ENPEP, KLF2,
GPR20, MT-TS2, ANXA2P2, COL4A2, MAGIX, TSC22D1, PKIG, SIK1, CALD1, CAVIN2, ZBTB10, TRIM34, CXCL2, GPR4, LMNA, G6PC1, XDH, TIPE1, BAG2, CARMN, CRYBG1, SEMA7A, NTS, KLF11, MFSD2A,
CDKN2B, IL15, ELF2, GPRC5C, LIPC, ITIH5, KRTAP9-4, ACTA2, AGRN, LAMC1, FBXO39, CDKN1C, BPIFB1, TMEM88, ID1, A4GALT, NODAL, USP18, TMSB10, SLC5A6, IGFBP7, TRGC1, GATA3, UTRN, CA5A,
PPM1J, RIPPLY3, AMPD1, TNK1, FGFBP1, SULT1C2, FOXF1, MNDA, TBX1, PPFIBP1, CASQ2, TAX1BP3, S100A11, CAPN12, SHISA5, PALM, COL28A1, SMAGP, SLC16A2, TRIM16, TRIM56, ANAPC10, TBX18, LAYN, PSMA8,
CRIPTO, PSG3, CDKN2A, ESYT1, GRB7, N4BP3, CA4, LSR, LRP8, CTNND1, LYPD2, SHLD1, SRARP, SYNPO2, GJC1, DSP, FLT1, KRTAP9-7, SIGIRR, SUSD2, CEBPD, RNF19A, PDLIM7, ABLIM1, PTGES,
PLK2, ICAM2, IFIT1, OSTC, OR51E1, TRIM16L, EMCN, ZIC3, SIVA1, KRTAP9-8, SYNE2, LOXL2, GNG11, MPP7, SHANK3, THSD1, ABHD2, ADH1B, HELZ2, TRPM6, LATS2, CASP12, HSPB1, MX2, ASPN,
IFI27L2, PKN3, NAGS, CCDC125, MOB2, LAMB1, SELE, CAST, RASSF3, CD320, ESYT2, GNG5, SLC40A1, OST4, AHNAK, PALMD, XIAP, MARCHF2, GGTLC3, ZBTB46, MT-TK, BST2, FMO3, STEAP4, HBA1,
ACTN4, RASGRP2, PLXND1, ARHGEF5, HMGCS2, PSORS1C2, KANK4, HPCAL1, ECM1, ABO, DAB2IP, VCAM1, NID2, CYP39A1, CCL19, EPHB4, SLC19A3, COL4A1, UQCC3, GIMAP8, EHD2, MANSC1, EPS8L2, C7, ALPL,
SERPINB6, TRIM69, EPAS1, DDX60, PTH1R, SGMS2, CD55, NXPE2, GARRE1, CLEC14A, RPS5, ISYNA1, DNAH6, LTBP4, XAF1, MYH9, CDH5, RAB13, APCDD1, RET, EDN3, KCNQ1, EGFLAM, MYH11, CES1P1,
ITGA11, TRAM2, GCNT2, SLC19A1, VAMP5, BCAM, RTP3, MARVELD2, PYGO2, OR51E2, SEBOX, SPECC1L, CENPP, PRKCH, EVA1C, MEOX1, SMTN, HES1, SLCO1A2, ESM1, EXOC6, CD34, TIE1, FRMD6, SLC2A1,
ADAMTS10, LRRC32, PRKD2, FOXF2, CARD10, ST3GAL1, RIPK1, KRTAP9-9, IQGAP1, TMIGD1, CRYBG3, LDLRAD3, FAM110D, SLC22A8, NOS2, CNN2, IFI44, VWA1, GGT1, VIM, MICB, ZNF503, MOSPD1, SYNM, RASSF9,
DOK4, GNG5B, ROBO4, PMAIP1, THBD, TNFAIP1, ADAMTS9, RYBP, CLCNKB, AOC3, TWIST1, EGFL7, RASIP1, KIAA1671, SLC9A4, CTNNB1, TJP1, PCDH18, COX4I2, MYL12A, EDN1, MYCT1, EPHA2, WEE1, CEACAM5,
MCF2L, CEACAM7, CD109, CRIP1, SLC30A1, PECAM1, GIMAP7, IL18R1, RNF183, CGNL1, COL4A3
